Organism: Homo sapiens
Source: Harmonizome dataset LINCS L1000 CMAP Signatures of Differentially Expressed Genes for Small Molecules
Set type: small molecule perturbation
Association: gene-small molecule associations by differential expression of gene following small molecule perturbation
Measurement: gene expression by L1000 assay

Increased expression (25):
- S100A9 (S100 calcium binding protein A9)
- VCAN (versican)
- GPER1 (G protein-coupled estrogen receptor 1)
- MT1E (metallothionein 1E)
- CA1 (carbonic anhydrase 1)
- GABBR1 (gamma-aminobutyric acid type B receptor subunit 1)
- TSC22D3 (TSC22 domain family member 3)
- F13A1 (coagulation factor XIII A chain)
- GRAMD2B (GRAM domain containing 2B)
- MFAP5 (microfibril associated protein 5)
- HCAR3 (hydroxycarboxylic acid receptor 3)
- N4BP2L2 (NEDD4 binding protein 2 like 2)
- HBB (hemoglobin subunit beta)
- TMT1A (thiol methyltransferase 1A)
- SERPINA1 (serpin family A member 1)
- CLGN (calmegin)
- BAMBI (BMP and activin membrane bound inhibitor)
- MT1X (metallothionein 1X)
- MT1F (metallothionein 1F)
- CD9 (CD9 molecule)
- VAV3 (vav guanine nucleotide exchange factor 3)
- CSTA (cystatin A)
- HBD (hemoglobin subunit delta)
- PLA2G2A (phospholipase A2 group IIA)
- 1060P11.3

Decreased expression (32):
- PHLDA1 (pleckstrin homology like domain family A member 1)
- RCAN1 (regulator of calcineurin 1)
- FOS (Fos proto-oncogene, AP-1 transcription factor subunit)
- CCNE2 (cyclin E2)
- DUSP4 (dual specificity phosphatase 4)
- GEM (GTP binding protein overexpressed in skeletal muscle)
- CCN1 (cellular communication network factor 1)
- LIMCH1 (LIM and calponin homology domains 1)
- CXCL14 (C-X-C motif chemokine ligand 14)
- DUSP6 (dual specificity phosphatase 6)
- SRGN (serglycin)
- F2RL1 (F2R like trypsin receptor 1)
- CCN2 (cellular communication network factor 2)
- TFF1 (trefoil factor 1)
- TM4SF1 (transmembrane 4 L six family member 1)
- SIK1 (salt inducible kinase 1)
- LEF1 (lymphoid enhancer binding factor 1)
- RNF128 (ring finger protein 128)
- DDX3Y (DEAD-box helicase 3 Y-linked)
- KDM5D (lysine demethylase 5D)
- SATB1 (SATB homeobox 1)
- ZFP36 (ZFP36 zinc finger CCCH-type)
- HBEGF (heparin binding EGF like growth factor)
- TFF3 (trefoil factor 3)
- FOSB (FosB proto-oncogene, AP-1 transcription factor subunit)
- RPS4Y1 (ribosomal protein S4 Y-linked 1)
- PRSS3 (serine protease 3)
- TFAP2A (transcription factor AP-2 alpha)
- EIF1AY (eukaryotic translation initiation factor 1A Y-linked)
- JUN (Jun proto-oncogene, AP-1 transcription factor subunit)
- ATF3 (activating transcription factor 3)
- HOXC6 (homeobox C6)

Set: BRD-U61997977_WZ-4-145_BT20_3_h_1.11_um
